Set: sulfathiazole-4183
Species: Homo sapiens
Database: Harmonizome dataset CMAP Signatures of Differentially Expressed Genes for Small Molecules
Set type: small molecule perturbation
Association: gene-small molecule associations by differential expression of gene following small molecule perturbation
Measurement: gene expression by microarray

Increased expression (100):
B3GAT1, RAB36, NAB1, BLZF1, CEBPD, HDAC11, PPARD, H2BC13, ZNF639, FLT1, THSD4, IQCK, DNAJA4, ABCC3, PLG, SCD, NFX1, CACNG1, RGS12, ATP8A2, ZNF688, ITPR2, ZZEF1, SMAD4, FCN2,
FMOD, ALDH6A1, ZMIZ2, EXD3, ICA1, SDS, UCP1, FMO5, CDH6, MAGEA5P, ACADS, GADD45G, TBC1D2B, AK5, NSD2, GSTM5, TSPY1, GNA15, CHST5, DGCR8, ZBED4, MMP19, GAL3ST4, WSB1, SLC7A8,
BBC3, FAAP100, AGFG2, AP4S1, RUNDC3A, ADCK2, ITGB8, ZSCAN32, ZC2HC1C, LDB2, CYP2D6, IFITM1, ACHE, KCTD14, ACVR1B, ALDH3B1, CASP2, HTR5A, BUB1, KLRA1P, LRRFIP1, VCL, EFR3B, ZNF573, MR1,
FBXO31, LCK, SERPINB3, MADCAM1, CLEC4E, SMYD2, ABCC6, ZMYM5, CORO2B, DNAJC4, EGR1, BTG3, PNMA8A, SDHD, MTRF1L, EGFR, MST1, MYF5, PACC1, MAN1A2, CD58, SATB2, UTP18, DMRT1, DIAPH2-AS1

Decreased expression (96):
ABL2, ACE, ADAM2, ALDH3A1, ALPK1, ALS2CL, ANKRD2, ANXA2P1, ARHGEF16, ARHGEF26, ARRB2, BSPRY, BTF3P12, C8A, CABYR, CASP5, CASS4, CBX8, CCDC198, CLDN1, CLTCL1, CRYGC, CYP39A1, EBF2, ERN2,
EVPL, FAM53B, FBXL6, FRMPD1, GRINA, GSDMD, GSTA3, H2AC15, H2BC11, H2BC15, H4C5, HOXA6, HOXB9, HOXC8, ICOS, IL1RAPL2, ITGB7, KANSL3, KLF13, KRT20, KRT86, LIME1, MAGEF1, MAP4K2, MBL1P,
MFGE8, MGP, MRNIP, MTCP1, MUM1, MYH15, MYL9, MYO1F, NUDT6, OR2F1, ORAI3, OSBP2, OSMR, PAIP2B, PCDH12, PKD1L1-AS1, PLBD1, PLEKHM2, PLTP, RAPGEFL1, RELB, RIBC2, RUNX1-IT1, S1PR1, SCIN,
SCUBE3, SEMA4D, SNRPN, SOX21, SPATA1, SPTBN2, SSBP3, STEAP4, TEAD3, TFAP4, TIMP4, TNRC6B, TSPAN2, TTLL1, UGT8, ULK1, VGF, XRCC3, ZNF222, ZNF428, ZNF528
